Organism: Homo sapiens
Source: Harmonizome dataset CM4AI KOLF21J CRISPRi Gene Perturbation Atlas
Set type: gene perturbation
Association: gene-gene perturbation associations by differential expression of gene A following perturbation of gene B
Measurement: gene expression by RNA-seq

Increased expression (226):
ZNF436, CAMP, MAGEA2, SNX9, FOXA2, MYRF, ATXN7L3, ERN2, UMOD, ZNF37A, OR51A7, ANKRD22, HEATR9, RLBP1, FPR3, SLC22A16, SYCP2, AGTR1, INHBC, DNAJC5G, VTN, MS4A4E, AIFM3, BRK1, OLIG3,
CRIP1, TMEM140, LGI1, S100A9, WNT8B, SPINK14, BFSP2, ATOH7, OR4D9, CPB2, CD68, PCDH8, ASB17, ASB14, SSTR3, TNFSF13, GPR21, MYOM3, ALPK2, RFPL3, TRPV3, LEP, RAB41, SPMIP9, SPRR2F,
FMOD, ASB9, TMEM190, MYPN, TSPAN1, GPR37L1, OR51M1, DYNLRB2, SQOR, STING1, H3-5, TEKTL1, LRRC8C-DT, MAP3K4-AS1, CIBAR2, MUCL3, ARMH2, NFILZ, TERB1, CALHM5, HTR3E, GATA2, GATA5, MSX2, C10orf67,
CBLN2, LIX1, EDAR, TRIM60, MAP1LC3C, GDA, OASL, SPMIP1, C1QTNF9, KCNT1, PARVG, CNTN5, LRRN4CL, GPR85, ZAR1L, FGFBP2, VCX3A, C9, EXOC3L4, OAS1, SERPIND1, BTNL2, GCOM1, HSPA1L, NOX3,
SLC52A1, CDH10, PSKH2, SHISA8, LMOD2, GRK7, SERPINB10, ADGRA1, KCNC2, KRT17, OR9Q1, PMP2, SLC25A52, KCNK9, ERICH3, GP2, CEBPE, KLK7, PLA2G4D, SERPINB3, PLA2G2A, KCNA5, CASQ1, LAMB3, ZNF831,
MB, FCER1G, LY6G6C, KLHDC1, ALDH3A1, LOXHD1, PRR35, ITGA10, LY96, TH, AMH, ANKRD55, ZIM2, PSG3, SEL1L2, OR52N2, PXT1, OR52I2, GPRC5A, MMP13, NPAS4, GLT6D1, CLPSL1, PGM5, PADI1,
TRPM2, CD8B, TGM4, RTN4RL1, TEX36, ABCD2, DCST1, LPAR5, RHOJ, FAM25C, WFDC12, CSPG4, TPRX1, FAM25G, CD3E, FRMPD2, PSD2, DAND5, PPEF2, FUT5, VTCN1, NDUFV1, TMEM192, RANBP2, EFCAB7,
PACSIN2, PLA2G7, TXNL4A, LRRC8B, NOXO1, ATP5MJ, GPR107, WDR62, SMC2, H1-3, FGF18, RANBP10, TRIM5, C20orf96, CAPN2, PYGB, CERT1, PDSS1, MCM8, ACP6, KCTD2, BDP1, HOOK3, TPRA1, MAL2,
RPTOR, SLC12A2, GTPBP2, NEK3, H2AC21, C12orf56, PCDHA10, RIGI, CD320, PTMS, MED18, RAB3C, SQLE, RNF181, SRPRB, RPS13, LTN1, COL4A4, SMIM7, CLCN6, TATDN3, MTA1, H2AC11, MOB1A, DARS1,
ELAVL2

Decreased expression (111):
- ZFP36 (ZFP36 zinc finger CCCH-type)
- TMEM74 (transmembrane protein 74)
- ARSB (arylsulfatase B)
- RPP25L (ribonuclease P/MRP subunit p25 like)
- TMEM50A (transmembrane protein 50A)
- KCNJ12 (potassium inwardly rectifying channel subfamily J member 12)
- ZNF544 (zinc finger protein 544)
- FAM229A (family with sequence similarity 229 member A)
- PIK3IP1 (phosphoinositide-3-kinase interacting protein 1)
- SSUH2 (ssu-2 homolog)
- IL32 (interleukin 32)
- METTL24 (methyltransferase like 24)
- CYP4X1 (cytochrome P450 family 4 subfamily X member 1)
- LYPD1 (LY6/PLAUR domain containing 1)
- FLT3 (fms related receptor tyrosine kinase 3)
- LIPI (lipase I)
- BBS12 (Bardet-Biedl syndrome 12)
- CYP2C8 (cytochrome P450 family 2 subfamily C member 8)
- DLGAP5 (DLG associated protein 5)
- RSPH14 (radial spoke head 14 homolog)
- ABCG8 (ATP binding cassette subfamily G member 8)
- IL23A (interleukin 23 subunit alpha)
- FAM151A (family with sequence similarity 151 member A)
- FRS3 (fibroblast growth factor receptor substrate 3)
- CHTF8 (chromosome transmission fidelity factor 8)
- ARL11 (ARF like GTPase 11)
- ACKR3 (atypical chemokine receptor 3)
- GREB1L (GREB1 like retinoic acid receptor coactivator)
- SULT1A2 (sulfotransferase family 1A member 2)
- LAMP3 (lysosome associated membrane protein 3)
- EPN3 (epsin 3)
- TRPC7 (transient receptor potential cation channel subfamily C member 7)
- FRMPD1 (FERM and PDZ domain containing 1)
- RNF112 (ring finger protein 112)
- FGF7 (fibroblast growth factor 7)
- PRR22 (proline rich 22)
- SLC9A2 (solute carrier family 9 member A2)
- PTX3 (pentraxin 3)
- BEAN1 (brain expressed associated with NEDD4 1)
- MRPL53 (mitochondrial ribosomal protein L53)
- HSD3B7 (hydroxy-delta-5-steroid dehydrogenase, 3 beta- and steroid delta-isomerase 7)
- NFAM1 (NFAT activating protein with ITAM motif 1)
- PCDHB14 (protocadherin beta 14)
- ZNF556 (zinc finger protein 556)
- TSPAN16 (tetraspanin 16)
- RASA4 (RAS p21 protein activator 4)
- IL21R (interleukin 21 receptor)
- SPNS2 (SPNS lysolipid transporter 2, sphingosine-1-phosphate)
- HAL (histidine ammonia-lyase)
- GDF6 (growth differentiation factor 6)
- NLRC3 (NLR family CARD domain containing 3)
- RBP4 (retinol binding protein 4)
- ZNF207 (zinc finger protein 207)
- ATF7IP (activating transcription factor 7 interacting protein)
- SSC4D (scavenger receptor cysteine rich family member with 4 domains)
- ZFHX2 (zinc finger homeobox 2)
- PLEKHN1 (pleckstrin homology domain containing N1)
- SIGLEC10 (sialic acid binding Ig like lectin 10)
- ALG2 (ALG2 alpha-1,3/1,6-mannosyltransferase)
- ERVMER34-1 (endogenous retrovirus group MER34 member 1, envelope)
- SOWAHD (sosondowah ankyrin repeat domain family member D)
- TMEM191C (transmembrane protein 191C)
- KLF9 (KLF transcription factor 9)
- ATG101 (autophagy related 101)
- NEDD4 (NEDD4 E3 ubiquitin protein ligase)
- TMEM167B (transmembrane protein 167B)
- ERLIN2 (ER lipid raft associated 2)
- GASK1A (golgi associated kinase 1A)
- PDLIM4 (PDZ and LIM domain 4)
- GTSE1 (G2 and S-phase expressed 1)
- COX5B (cytochrome c oxidase subunit 5B)
- KLHL7 (kelch like family member 7)
- MACROD2 (mono-ADP ribosylhydrolase 2)
- RBM15 (RNA binding motif protein 15)
- SLC14A1 (solute carrier family 14 member 1 (Kidd blood group))
- MAMSTR (MEF2 activating motif and SAP domain containing transcriptional regulator)
- TMEM187 (transmembrane protein 187)
- RECQL4 (RecQ like helicase 4)
- DTNB (dystrobrevin beta)
- C16orf46 (chromosome 16 open reading frame 46)
- DCP1A (decapping mRNA 1A)
- SPRYD7 (SPRY domain containing 7)
- ATP6V1E1 (ATPase H+ transporting V1 subunit E1)
- MBTPS1 (membrane bound transcription factor peptidase, site 1)
- TBC1D10A (TBC1 domain family member 10A)
- MCOLN3 (mucolipin TRP cation channel 3)
- CPN1 (carboxypeptidase N subunit 1)
- CCDC86 (coiled-coil domain containing 86)
- FAM8A1 (family with sequence similarity 8 member A1)
- NBPF14 (NBPF member 14)
- RCSD1 (RCSD domain containing 1)
- MYADM (myeloid associated differentiation marker)
- SDHAF4 (succinate dehydrogenase complex assembly factor 4)
- USP27X (ubiquitin specific peptidase 27 X-linked)
- ARL8A (ARF like GTPase 8A)
- SERPINB4 (serpin family B member 4)
- SLC25A11 (solute carrier family 25 member 11)
- GLDN (gliomedin)
- SLC29A4 (solute carrier family 29 member 4)
- APPL2 (adaptor protein, phosphotyrosine interacting with PH domain and leucine zipper 2)
- M6PR (mannose-6-phosphate receptor, cation dependent)
- ZNF343 (zinc finger protein 343)
- RPL37A (ribosomal protein L37a)
- DNHD1 (dynein heavy chain domain 1)
- LINGO2 (leucine rich repeat and Ig domain containing 2)
- NALCN (sodium leak channel, non-selective)
- TRPC1 (transient receptor potential cation channel subfamily C member 1)
- NTN4 (netrin 4)
- FHIP1A (FHF complex subunit HOOK interacting protein 1A)
- ASTN2 (astrotactin 2)
- CEP68 (centrosomal protein 68)

Gene list: UNC5B
unc-5 homolog B (C. elegans). This gene encodes a member of the netrin family of receptors. This particular protein mediates the repulsive effect of netrin-1 and is a vascular netrin receptor. This encoded protein is also in a group of proteins called dependence receptors (DpRs) which are involved in pro- and anti-apoptotic processes. Many DpRs are involved in embryogenesis and in cancer progression. Two alternatively spliced transcript variants have been described for this gene. [provided by RefSeq, Oct 2011] (NCBI Entrez Gene Database, 219699)
